Progesterone Foxo1-Dependent Decidualized Endometrial GSE94036 1
Homo sapiens, Enrichr library RNAseq Automatic GEO Signatures Human

Study: GSE94036
Set type: genes differentially expressed between conditions of a GEO RNA-seq study

Up-regulated or higher (250):
SMPD1, SLC16A6, PRDM1, GLMP, GREB1, SLC30A1, ALG3, PLBD2, NAMPT, ALG2, PDE7B, SCARA5, CD68, AFF1, ATOH8, HSD11B1, MGAT2, PABPC1L2A, PLPP3, SLC10A3, MYDGF, ENO2, FAS, SELENOS, CKAP4,
SUSD6, RASD1, TSC22D3, TXNDC15, NDRG1, SLC16A3, SRM, EMC7, ZBTB16, STC2, GNAO1, TMEM208, SNX10, MTSS2, PWWP3B, NPC1, P3H3, LIPA, EPDR1, CITED4, FADS1, ATP6V0E1, ACP5, ENDOD1, LIMS1,
SLC24A3, LRCH2, CGA, CCDC184, OSTM1, RNF182, TOB1, PLCL1, FOXO1, FAM167A, SRPRA, ADRA2C, SLC35F6, SST, F3, LAYN, PDE4B, PEG10, TTBK1, MCOLN1, LMO4, TMED3, IKBIP, LPAR1, CD248,
LRRC3, SNTB1, COLGALT1, FKBP11, HEXB, LPCAT3, KCNE4, PDIA5, LDHA, ERO1A, SCN1B, ZDHHC1, TENT5A, FUCA2, RCN3, CHPF, ID3, SLC25A39, DEGS1, S100A11, ATG101, FKBP5, ARSG, FABP3, CHST2,
PPIB, ID4, ALG9, TMEM9B, MT2A, HIF1A, YIPF4, DHRS7, PTPRU, PPIC, DNAJC1, LRPAP1, NDEL1, FXYD5, DUSP5, OTULINL, DERL1, RTL8C, NR4A2, FKBP1A, CCL8, PER1, ERP44, MGST1, SYT11,
PLIN2, SLC15A4, C1QTNF6, TXN, PCDH20, TMEM59L, RAB23, RHOB, ERVMER34-1, LY6E, CREM, MORF4L2, NOMO2, PRDX4, SCFD2, SULF2, PSKH1, PRXL2A, TMOD2, LIMS4, NUCB2, MT1X, THSD7A, NFIL3, CRISPLD2,
GBA1, SCN2A, FNDC3A, SGCE, CEBPD, PHKA1, CHST7, BNIP3L, STEAP1, CA12, LMF2, ZC3H12C, CAPN5, TMEM106A, B3GAT3, LDLR, NEU1, SIGMAR1, GSTO1, SIK2, STC1, TCTN3, MED8, BLCAP, APLP1,
NNMT, MYLIP, PLBD1, ACSL1, TCEAL3, GIT1, SEC62, SGCB, ETS2, SRPRB, SLC39A6, P4HA1, TNFRSF10D, CHSY1, NT5E, KIAA2013, RAMP1, PTRH2, C5orf63, SLC17A9, FAH, GPR157, FABP4, RAB3D, MCC,
ATP6V0A1, MIF, EVA1C, NFASC, NEFM, CRYAB, TWIST2, IMP3, SCARF2, CEBPB, CMIP, PPP2R1B, LMLN, BRI3, HSPA2, IGFBP4, P4HA2, NR4A1, MEF2D, IL1R1, RASL11B, TSKU, SPATS2L, SH3PXD2B, SOCS3,
CD59, PCYOX1L, IL19, PRAF2, RIMBP3B, PDK1, GM2A, PC, CREB3L2, BTG3, IMPDH1, ABHD17C, TSC22D4, CYB5R3, C1GALT1C1, ASAH1, RAB39B, NALF1, MAP7, SIRPA, GK, OLFM1, APOD, CD276, SSR4

Down-regulated or lower (250):
ADO, AFAP1L2, AGGF1, AJUBA, AK5, ANLN, ARHGAP18, ARHGAP20, ARHGEF7, ARL2BP, ASPM, ASXL1, BCL9, BMF, BTG2, BTN3A1, BUB1, BUB1B, C1orf198, CACNA1H, CAMLG, CASTOR3P, CBX1, CCNA2, CCNB1,
CCNG1, CCNG2, CDC20, CDCA8, CDK16, CENPF, CEP78, CHD3, CHRM3, CIT, CLDN11, CNOT6, CNOT6L, CNOT7, COL12A1, CPSF2, CPSF7, CSNK1G3, CTDSP2, CYLD, CYTH3, DBP, DCAF11, DCTN5, DDAH2,
DEK, DIAPH3, DIO2, DLGAP5, DNAJC14, DNAJC18, DNAJC5, DPYSL3, DYNC1LI2, DYRK1B, EFHD2, EIF1AX, EMC10, ENTPD7, EZH2, FAM117B, FAM13A, FBXO46, FHOD1, FOXM1, FOXO3, FRS2, FUBP1, FZD7, GAB1,
GBP4, GDF11, GLCE, GNPDA1, GNPTAB, GRIK2, GTF2IP4, GTSE1, GXYLT1, HBS1L, HDHD2, HECTD1, HNRNPA1, HPS3, ICMT, IDH2, INCENP, INIP, IQGAP3, IRAG1, ITGA6, KCND2, KIAA1549, KIF14, KIF20A,
KIF20B, KIFAP3, KIFC1, KNL1, LCORL, LDAH, LFNG, LMNB1, LRIG3, LRRC17, LSM14B, LTBP2, MAN1A1, MBTD1, MCL1, MCM5, MCM7, METAP1, MEX3B, MINDY1, MKI67, MMGT1, MMP11, MRPL19, MSI2,
MSL2, MTIF2, MTMR9, MYBL2, N4BP2L1, NBPF19, NCAM2, NIN, NONO, NOTCH1, NOTCH2, NR2F1, NRBP1, NREP, NUSAP1, PARD3B, PBX2, PCDH10, PCM1, PCNA, PGD, PHF19, PHF8, PIK3IP1, PLEKHA4,
PLEKHA8, PLK1, POLR2D, POSTN, PPIP5K2, PPP4R3A, PPP4R3B, PPT1, PRC1, PRKRA, PRR11, PTMA, PTPN4, PTPRG, PYGO1, RAB1B, RAD18, RBBP5, RBM15B, RBM7, RFX5, RFX7, RGS12, RHOQ, RNF11,
RNF38, RNMT, RP11-212D19.4, RUNX1T1, SAMD8, SATB2, SEPHS1, SESN3, SETD9, SKA3, SKIL, SLC38A2, SLC7A14, SMCR8, SMYD2, SNN, SNX29, SNX30, SOX4, STAG1, STARD5, STMN1, STX6, SUDS3, SUMO3,
SYNJ2, SYNJ2BP, TBCEL, TBL1XR1, TEAD2, TENT2, TENT5C, TET1, TET2, THBS1, TIMELESS, TK1, TKT, TMEM94, TMPO, TNIK, TOP2A, TOP2B, TP53I3, TP53INP1, TPRG1L, TPX2, TROAP, TULP4, UBL3,
UBL7, UFC1, UHRF1, URI1, USP49, UTRN, VAT1, VBP1, VTI1B, WASF3, WASHC5, WDR45B, WDTC1, WNT2, XAB2, YPEL1, ZDHHC17, ZEB2, ZMIZ2, ZNF318, ZNF33B, ZNF436, ZNF664, ZNF711, ZNF74
